Up-regulated Genes In HD Vs Control GSE79666
Mus musculus, Enrichr library HDSigDB Mouse 2021

Study: GSE79666
Set type: gene signatures collected for Huntington's disease research
Resource: https://www.hdinhd.org/

Genes (124):
- Lsmem1 (leucine-rich single-pass membrane protein 1)
- Cd177 (CD177 antigen)
- Hoxa4 (homeobox A4)
- Fam181a (family with sequence similarity 181, member A)
- Spacdr (sperm acrosome developmental regulator)
- Palld (palladin, cytoskeletal associated protein)
- Stk17b (serine/threonine kinase 17b (apoptosis-inducing))
- Pou4f1 (POU domain, class 4, transcription factor 1)
- Pitx2 (paired-like homeodomain transcription factor 2)
- Bcl6 (B cell leukemia/lymphoma 6)
- Prg4 (proteoglycan 4 (megakaryocyte stimulating factor, articular superficial zone protein))
- Plod2 (procollagen lysine, 2-oxoglutarate 5-dioxygenase 2)
- Tubb6 (tubulin, beta 6 class V)
- Gli1 (GLI-Kruppel family member GLI1)
- Pla2g4e (phospholipase A2, group IVE)
- Adamts2 (ADAM metallopeptidase with thrombospondin type 1 motif 2)
- Otos (otospiralin)
- Tmprss5 (transmembrane protease, serine 5 (spinesin))
- Bcl2 (B cell leukemia/lymphoma 2)
- Uhrf1 (ubiquitin-like, containing PHD and RING finger domains, 1)
- Sgk1 (serum/glucocorticoid regulated kinase 1)
- Lhx5 (LIM homeobox protein 5)
- Mknk2 (MAP kinase-interacting serine/threonine kinase 2)
- Vax2 (ventral anterior homeobox 2)
- P2ry14 (purinergic receptor P2Y, G-protein coupled, 14)
- Slc10a1 (solute carrier family 10 (sodium/bile acid cotransporter family), member 1)
- Fam181b (family with sequence similarity 181, member B)
- Pkd1l1 (polycystic kidney disease 1 like 1)
- Chrna10 (cholinergic receptor, nicotinic, alpha polypeptide 10)
- Cuzd1 (CUB and zona pellucida-like domains 1)
- Ccna2 (cyclin A2)
- Ulbp1 (UL16 binding protein 1)
- Tlx1 (T cell leukemia, homeobox 1)
- Gnrh1 (gonadotropin releasing hormone 1)
- Hand1 (heart and neural crest derivatives expressed 1)
- Clec4e (C-type lectin domain family 4, member e)
- Kif2c (kinesin family member 2C)
- Hoxb5 (homeobox B5)
- Atoh8 (atonal bHLH transcription factor 8)
- Hoxb13 (homeobox B13)
- Hoxd8 (homeobox D8)
- Gys2 (glycogen synthase 2)
- Slc7a2 (solute carrier family 7 (cationic amino acid transporter, y+ system), member 2)
- Kcne4 (potassium voltage-gated channel, Isk-related subfamily, gene 4)
- Resp18 (regulated endocrine-specific protein 18)
- Marchf3 (membrane associated ring-CH-type finger 3)
- Npr3 (natriuretic peptide receptor 3)
- Calml4 (calmodulin-like 4)
- Hoxb6 (homeobox B6)
- F2 (coagulation factor II)
- Fam110d (family with sequence similarity 110, member D)
- Lmx1b (LIM homeobox transcription factor 1 beta)
- Zbtb8b (zinc finger and BTB domain containing 8b)
- Znrf3 (zinc and ring finger 3)
- Cxcl5 (C-X-C motif chemokine ligand 5)
- Cd14 (CD14 antigen)
- Klf15 (Kruppel-like transcription factor 15)
- Foxd1 (forkhead box D1)
- Abca1 (ATP-binding cassette, sub-family A member 1)
- Slc7a9 (solute carrier family 7 (cationic amino acid transporter, y+ system), member 9)
- Barx1 (BarH-like homeobox 1)
- Sell (selectin, lymphocyte)
- Osmr (oncostatin M receptor)
- Ddit4 (DNA-damage-inducible transcript 4)
- Itgb4 (integrin beta 4)
- Bag3 (BCL2-associated athanogene 3)
- Entpd2 (ectonucleoside triphosphate diphosphohydrolase 2)
- Tob2 (transducer of ERBB2, 2)
- Scnn1g (sodium channel, nonvoltage-gated 1 gamma)
- Tnfrsf11b (tumor necrosis factor receptor superfamily, member 11b (osteoprotegerin))
- Gabre (gamma-aminobutyric acid (GABA) A receptor, subunit epsilon)
- Pde6a (phosphodiesterase 6A, cGMP-specific, rod, alpha)
- Hs3st3b1 (heparan sulfate (glucosamine) 3-O-sulfotransferase 3B1)
- Ptgdr2 (prostaglandin D2 receptor 2)
- Neurod1 (neurogenic differentiation 1)
- Tfap2b (transcription factor AP-2 beta)
- Osr2 (odd-skipped related 2)
- Ucp3 (uncoupling protein 3 (mitochondrial, proton carrier))
- Hottip (Hoxa distal transcript antisense RNA)
- Egfr (epidermal growth factor receptor)
- Pard3 (par-3 family cell polarity regulator)
- Gpr4 (G protein-coupled receptor 4)
- Shox2 (SHOX homeobox 2)
- Hsd11b2 (hydroxysteroid 11-beta dehydrogenase 2)
- Gli2 (GLI-Kruppel family member GLI2)
- Zrsr2-ps1 (zinc finger (CCCH type), RNA binding motif and serine/arginine rich 2, pseudogene 1)
- Foxj1 (forkhead box J1)
- Actrt2 (actin-related protein T2)
- Fkbp5 (FK506 binding protein 5)
- Dio3 (deiodinase, iodothyronine type III)
- Lrg1 (leucine-rich alpha-2-glycoprotein 1)
- Lhx1 (LIM homeobox protein 1)
- Pax1 (paired box 1)
- Msx1 (msh homeobox 1)
- Plin1 (perilipin 1)
- Cebpd (CCAAT/enhancer binding protein delta)
- Clec5a (C-type lectin domain family 5, member a)
- Hs3st3a1 (heparan sulfate (glucosamine) 3-O-sulfotransferase 3A1)
- Depp1 (DEPP1 autophagy regulator)
- Rbm44 (RNA binding motif protein 44)
- Cp (ceruloplasmin)
- Sp8 (trans-acting transcription factor 8)
- Tmem238l (transmembrane protein 238 like)
- Leap2 (liver-expressed antimicrobial peptide 2)
- Cebpb (CCAAT/enhancer binding protein beta)
- Slc11a1 (solute carrier family 11 (proton-coupled divalent metal ion transporters), member 1)
- Hoxd13 (homeobox D13)
- Hoxc13 (homeobox C13)
- Pdk4 (pyruvate dehydrogenase kinase, isoenzyme 4)
- Pax2 (paired box 2)
- Hoxc11 (homeobox C11)
- Cilp (cartilage intermediate layer protein, nucleotide pyrophosphohydrolase)
- Hoxb2 (homeobox B2)
- Hoxa9 (homeobox A9)
- Ceacam19 (CEA cell adhesion molecule 19)
- Gsx1 (GS homeobox 1)
- En1 (engrailed 1)
- Gata4 (GATA binding protein 4)
- Gfap (glial fibrillary acidic protein)
- Hif3a (hypoxia inducible factor 3, alpha subunit)
- Tubb1 (tubulin, beta 1 class VI)
- Cda (cytidine deaminase)
- Edn1 (endothelin 1)
- Lta (lymphotoxin A)
